NUAK1 knockdown 96h A375
Homo sapiens, Enrichr library L1000 Kinase and GPCR Perturbations

Set type: genes differentially expressed after knockdown, knockout, mutation or overexpression of the named gene
Resource: https://clue.io/

Up-regulated or higher (300):
ADAMTS6 AGPAT4 AKT2 ALX3 ANKRD36BP2 ARHGEF11 ATP2B3 AVPR1A B3GALT5 BARX1 BCL2L10 BOK BRSK2 BTRC C5AR2 CACNA1B CACNA1C CACNA1E CACNA1S CACNG1 CAPN5 CAV3 CCDC82 CCT8L2 CDH15
CEACAM4 CHRNB3 CHRNB4 CIB2 COPA CPLANE2 CPLX2 CRHR1 CRHR2 CRX CRYGA CSF2 CST8 CTAGE1 DAGLA DCAF13 DCLK2 DDR1-DT DGCR8 DMRT1 DNAAF8 DNAJC4 DOT1L DPYSL4 DRD3
DRD4 DRICH1 E2F2 EFCAB6 EFR3B ELL EMX1 EPO EPS15L1 ERC1 ESS2 ETV3 F2RL3 FAM76A FCGR1A FFAR3 FGF22 FGF23 FLJ13224 FLJ20712 FOXC2 GAS8-AS1 GBX2 GDNF GEMIN7
GNAT1 GNAT2 GOLGA8G GOSR2 GP5 GPR135 GPR45 GRAP GRIP1 GRTP1 GSC2 GTPBP10 GUCY1A2 GUCY2F H2AC15 H2BC13 H2BC3 H3-4 H3C1 H3C12 H4C1 H4C2 H4C6 H4C7 HCG4B
HCN2 HCN4 HNF1A HNRNPUL2 HOXD9 HRC HRH4 HS3ST3B1 HTR1A HTR4 ID2B IFNA5 IFT54 IGLV6-57 IGSF9B IL36R INSL6 ITFG2 JAK3 JPH2 KCNC2 KCNH6 KCNJ9 KDM8 KIAA1614
KIAA1654 KIF17 KLF17P1 KLHL1 KLHL35 KMT2D KRT83 LAD1 LAMB4 LLPH LOC100130741 LOC646934 LPAL2 LRIT1 LY6G6E MAGEB3 MAML3 MAPK4 MASP1 MAU2 MCF2L-AS1 MCM3AP MGAT3 MLL4 MTERF4
MTMR10 MTMR8 MTNR1A MYCT1 MYH14 MYH15 MYO7B NAG18 NEU2 NEUROG3 NGDN NKIRAS2 NOC4L NPBWR2 NPHP1 NPHS1 NPVF NPY2R NR2E3 NR5A1 NR6A1 NTN3 NUDT7 OCM2 OMP
OPRD1 OPRM1 OR10H2 OR11A1 OR1E1 OR2B2 OR2F1 OR2J2 OR2J3 OR7C2 OR7E24 OSBPL7 OTUB1 PAPPA2 PAX3 PBOV1 PCDHA10 PCDHA5 PCDHA6 PCDHB8 PCDHGA11 PCDHGB5 PCYT1B PDGFB PDPR
PDX1 PDZD7 PLA2R1 PPARA PPBPP2 PPP1R37 PPP4R2 PPP5C PRDM12 PRKAA2 PRKG1 PRO2964 PTGDR2 PTPRJ PVT1 QPCTL RAB6B RAB9BP1 RAPSN RARS2 RASA3 RASAL2 RASSF8 RBMXL2 RBP3
RELA RFX1 RGS6 RNF17 RNF25 RNF40 ROM1 RPS6KA6 RSPH6A RXFP3 S100A6 SARDH SCAND2P SDHD SEMA3D SGCA SGCD SIGLEC8 SIX5 SLC25A30 SLC25A4 SLC25A42 SLC2A4 SLC38A3 SLC49A3
SLC5A4 SLC7A4 SPAM1 SPATA31F2P SPIN2A SSTR3 SSTR5 SSX7 STRN4 SYN3 SYT12 TAAR5 TACR3 TAF4B TAF6L TAS2R14 TAS2R8 TAS2R9 TBX1 TECTA THAP3 THOC5 TMOD2 TNFSF18 TOP3B
TP73 TRBC2 TRIM10 TSKS TSPAN2 TTC22 TTTY2 ULBP1 USH2A USP27X WNT2B WNT6 WRNIP1 YIPF2 ZBTB33 ZFAND3 ZFPL1 ZKSCAN8 ZNF154 ZNF224 ZNF549 ZNF768 ZNF771 ZSCAN2 ZZEF1

Down-regulated or lower (300):
AASS, ABCB7, ABCD3, ABHD6, ACTR1B, ADAM20, ADAM22, ADH5, ADRB3, AGFG2, AGO1, AIMP1, AKAP10, AKAP7, AKR1A1, ALG6, AMOT, ANKRD40, AP5S1, APAF1, APBA1, ARHGAP11A, ARHGAP24, ARID3B, ASCC3,
ASF1B, ASH1L, ASPM, ATG3, ATP8A2, AUNIP, BIRC5, BLTP3B, BMP2K, BRD8, BTN3A1, BTN3A2, BUB1, C1GALT1C1, CAND1, CARD8, CASK, CASP8AP2, CBX5, CCHCR1, CCND3, CDK16, CDKL2, CELP, CEP152,
CEP162, CHAF1A, CHRNA6, CLOCK, CLTA, CNGB3, CNTRL, COMMD10, CORT, CPSF6, CRADD, CRH, CRTAP, CSN1S1, CSTF3, CTNNA3, CTNNAL1, DDRGK1, DGCR5, DNM1, DSCC1, DUS2, EBNA1BP2, EFCAB11, EIF4E,
ELF2, ENOX2, ERCC6L, ERI2, ESR1, ETAA1, EZH1, F2R, FABP5, FAM193B, FAM3A, FANCC, FKBPL, FLCN, FMNL1, FOXE3, FOXN3, FRMD8, FSTL4, FZD3, GABRB2, GABRR2, GFUS, GGTLC2, GIN1,
GLE1, GNB1, GOLGA2P5, GORASP1, GPX5, GRM7, GRSF1, GTF2A1, GTF2E1, HAUS4, HDAC6, HEATR3, HFE, HLA-DRB6, HMGN2, HMGN5, HMMR, HSD17B4, HTR5A, HTR6, HUWE1, ICMT, IFT25, IKBKB, IRF5,
ITGB1BP1, ITPK1, KAT8, KCNAB2, KCNAB3, KCNN1, KCNQ3, KIAA0087, KIF18A, KIT, KLHL9, KLK15, KRTAP5-9, LBR, LCMT2, LEMD3, LOC100287590, LOC100507424, LONRF3, LRCH4, LRRC20, LRRC75B, MAGEC2, MAP1LC3C, MAP2K5,
MAP3K14, MAP3K9, MAP4K1, MATR3, MBTPS2, MCM4, ME2, MFN1, MIR600HG, MOSPD2, MPHOSPH6, MPRIP, MRPS18C, MTHFD2L, MTHFR, MYO9A, NAA50, NCKIPSD, NDUFAF1, NECAB2, NENF, NEUROD6, NFYB, NRDC, NUDC,
NUP205, NUP88, OCLM, ORC3, ORC6, PAFAH1B2, PALB2, PART1, PCDHB12, PCNA, PDK3, PDPK1, PDS5B, PEMT, PER1, PGRMC1, PHACTR4, PHEX, PHF1, PHF8, PHIP, PIDD1, PIGK, PIGO, PKMYT1,
PLK4, PNPLA6, POLDIP3, POT1, PPIA, PPP3CB, PREX2, PRKN, PRSS1, PSMC3IP, PSMD4, PSME2, PTCH2, R3HCC1, RAB28, RAD54B, RAP1GDS1, RBL1, RBM26, RGS14, RIOX1, RLIG1, RMI1, RNF8, RNFT2,
ROS1, RPA1, RPL32, RPS12, RPS2P45, RPS6, RSU1, S100PBP, SAGE1, SAP30, SDAD1, SDHB, SF3A1, SIRPB1, SKP1, SMARCA5, SMARCAL1, SMARCD1, SMC2, SMC3, SMIM14, SNTB2, SPACA1, SPATA1, SPDL1,
SPG21, SPIDR, SRR, ST7, STAG2, STAMBPL1, STX17, TAB1, TAF1B, TASOR, TAT, TBC1D2B, TCEA2, TDP1, TEX13A, TFAP4, TGM5, TMEM70, TNFRSF8, TPGS2, TPSG1, TRDMT1, TRMO, TRMT5, TSPY1,
UBE4B, UBP1, UBXN2B, VIM, VIPR2, VPS45, VPS53, WAS, WDR44, YY1, YY2, ZBTB24, ZBTB25, ZBTB32, ZBTB40, ZCCHC4, ZFP37, ZKSCAN3, ZMYM3, ZNF208, ZNF410, ZNF672, ZNF76, ZNF839, ZSWIM1
